Organism: Homo sapiens
Source: Harmonizome dataset Tahoe Therapeutics Tahoe 100M Perturbation Atlas
Set type: drug perturbation
Association: gene-drug perturbation associations by differential expression of gene following drug perturbation
Measurement: gene expression by RNA-seq

Increased expression (100):
- MT2A (metallothionein 2A)
- H3-3B (H3.3 histone B)
- PPP1R15A (protein phosphatase 1 regulatory subunit 15A)
- TNFAIP2 (TNF alpha induced protein 2)
- MYH9 (myosin heavy chain 9)
- KLF10 (KLF transcription factor 10)
- SQSTM1 (sequestosome 1)
- JUN (Jun proto-oncogene, AP-1 transcription factor subunit)
- CXCL3 (C-X-C motif chemokine ligand 3)
- TXNIP (thioredoxin interacting protein)
- IRF1 (interferon regulatory factor 1)
- TNFAIP3 (TNF alpha induced protein 3)
- TMSB10 (thymosin beta 10)
- ALCAM (activated leukocyte cell adhesion molecule)
- CSF1 (colony stimulating factor 1)
- HDAC9 (histone deacetylase 9)
- WSB1 (WD repeat and SOCS box containing 1)
- EIF4G2 (eukaryotic translation initiation factor 4 gamma 2)
- RPL23 (ribosomal protein L23)
- HMGB2 (high mobility group box 2)
- SERTAD2 (SERTA domain containing 2)
- RSAD2 (radical S-adenosyl methionine domain containing 2)
- NFKBIA (NFKB inhibitor alpha)
- LMNA (lamin A/C)
- NFAT5 (nuclear factor of activated T cells 5)
- HNRNPH1 (heterogeneous nuclear ribonucleoprotein H1)
- HNRNPA2B1 (heterogeneous nuclear ribonucleoprotein A2/B1)
- NCOA3 (nuclear receptor coactivator 3)
- NPM1 (nucleophosmin 1)
- IFIT3 (interferon induced protein with tetratricopeptide repeats 3)
- SDC4 (syndecan 4)
- BHLHE40 (basic helix-loop-helix family member e40)
- HIF1A (hypoxia inducible factor 1 subunit alpha)
- EEF2 (eukaryotic translation elongation factor 2)
- AHNAK (AHNAK nucleoprotein)
- LGALS1 (galectin 1)
- NIPBL (NIPBL cohesin loading factor)
- MT1X (metallothionein 1X)
- NR3C1 (nuclear receptor subfamily 3 group C member 1)
- AHR (aryl hydrocarbon receptor)
- ZNFX1 (zinc finger NFX1-type containing 1)
- DSCAM (DS cell adhesion molecule)
- NEDD4L (NEDD4 like E3 ubiquitin protein ligase)
- ARHGAP26 (Rho GTPase activating protein 26)
- HIVEP2 (HIVEP zinc finger 2)
- RPS24 (ribosomal protein S24)
- BASP1 (brain abundant membrane attached signal protein 1)
- RPL37A (ribosomal protein L37a)
- JMJD1C (jumonji domain containing 1C)
- IFIT2 (interferon induced protein with tetratricopeptide repeats 2)
- INSIG1 (insulin induced gene 1)
- B2M (beta-2-microglobulin)
- ZFP36 (ZFP36 zinc finger CCCH-type)
- CADM1 (cell adhesion molecule 1)
- NFKB2 (nuclear factor kappa B subunit 2)
- BIRC3 (baculoviral IAP repeat containing 3)
- MED13 (mediator complex subunit 13)
- MYL6 (myosin light chain 6)
- SOD2 (superoxide dismutase 2)
- RPL5 (ribosomal protein L5)
- MAP4K4 (mitogen-activated protein kinase kinase kinase kinase 4)
- LOC102724023 (glutamine amidotransferase class 1 domain containing 3B)
- RSL1D1 (ribosomal L1 domain containing 1)
- GADD45B (growth arrest and DNA damage inducible beta)
- NAMPT (nicotinamide phosphoribosyltransferase)
- UPP1 (uridine phosphorylase 1)
- TNIP1 (TNFAIP3 interacting protein 1)
- NFKB1 (nuclear factor kappa B subunit 1)
- PKM (pyruvate kinase M1/2)
- EPS8 (EGFR pathway substrate 8, signaling adaptor)
- RSRC2 (arginine and serine rich coiled-coil 2)
- SKP1 (S-phase kinase associated protein 1)
- CALM2 (calmodulin 2)
- PARP14 (poly(ADP-ribose) polymerase family member 14)
- MAFF (MAF bZIP transcription factor F)
- RBPJ (recombination signal binding protein for immunoglobulin kappa J region)
- SUB1 (SUB1 regulator of transcription)
- ANKRD33B (ankyrin repeat domain 33B)
- DDIT4 (DNA damage inducible transcript 4)
- HNRNPK (heterogeneous nuclear ribonucleoprotein K)
- NAP1L1 (nucleosome assembly protein 1 like 1)
- ADM (adrenomedullin)
- GAPDH (glyceraldehyde-3-phosphate dehydrogenase)
- TIPARP (TCDD inducible poly(ADP-ribose) polymerase)
- AUTS2 (activator of transcription and developmental regulator AUTS2)
- MT1E (metallothionein 1E)
- S100A9 (S100 calcium binding protein A9)
- ATP5F1E (ATP synthase F1 subunit epsilon)
- RACK1 (receptor for activated C kinase 1)
- SLC30A1 (solute carrier family 30 member 1)
- NALF1 (NALCN channel auxiliary factor 1)
- HIVEP3 (HIVEP zinc finger 3)
- PLEC (plectin)
- PTPRN2 (protein tyrosine phosphatase receptor type N2)
- BRAF (B-Raf proto-oncogene, serine/threonine kinase)
- DCAF7 (DDB1 and CUL4 associated factor 7)
- PSMA7 (proteasome 20S subunit alpha 7)
- RPL7 (ribosomal protein L7)
- ACTN4 (actinin alpha 4)
- TNPO1 (transportin 1)

Decreased expression (100):
- IGFBP3 (insulin like growth factor binding protein 3)
- COL6A3 (collagen type VI alpha 3 chain)
- TGFBI (transforming growth factor beta induced)
- FN1 (fibronectin 1)
- F3 (coagulation factor III, tissue factor)
- COL5A1 (collagen type V alpha 1 chain)
- SERPINE2 (serpin family E member 2)
- HSPA5 (heat shock protein family A (Hsp70) member 5)
- HSP90B1 (heat shock protein 90 beta family member 1)
- HYCC1 (hyccin PI4KA lipid kinase complex subunit 1)
- CALU (calumenin)
- CDH13 (cadherin 13)
- PSD3 (pleckstrin and Sec7 domain containing 3)
- RABGEF1 (RAB guanine nucleotide exchange factor 1)
- TIMP3 (TIMP metallopeptidase inhibitor 3)
- IL6 (interleukin 6)
- PDIA3 (protein disulfide isomerase family A member 3)
- ELL2 (elongation factor for RNA polymerase II 2)
- SEMA5A (semaphorin 5A)
- NDRG1 (N-myc downstream regulated 1)
- LOX (lysyl oxidase)
- AKAP12 (A-kinase anchoring protein 12)
- POTEF (POTE ankyrin domain family member F)
- FTH1 (ferritin heavy chain 1)
- GLIS3 (GLIS family zinc finger 3)
- CALD1 (caldesmon 1)
- VIM (vimentin)
- LMAN1 (lectin, mannose binding 1)
- GARS1 (glycyl-tRNA synthetase 1)
- COL6A1 (collagen type VI alpha 1 chain)
- SPARC (secreted protein acidic and cysteine rich)
- CXCL8 (C-X-C motif chemokine ligand 8)
- SEC31A (SEC31 homolog A, COPII component)
- COL1A2 (collagen type I alpha 2 chain)
- TMEM158 (transmembrane protein 158)
- LIMS1 (LIM zinc finger domain containing 1)
- MAP1B (microtubule associated protein 1B)
- SERPINE1 (serpin family E member 1)
- TFPI (tissue factor pathway inhibitor)
- HLA-B (major histocompatibility complex, class I, B)
- ITGA3 (integrin subunit alpha 3)
- RAI14 (retinoic acid induced 14)
- COPA (coat protein complex I subunit alpha)
- ZC3HAV1 (zinc finger CCCH-type containing, antiviral 1)
- CDK13 (cyclin dependent kinase 13)
- TMEM165 (transmembrane protein 165)
- SEC24A (SEC24 homolog A, COPII component)
- COG5 (component of oligomeric golgi complex 5)
- TNS3 (tensin 3)
- LOXL2 (lysyl oxidase like 2)
- TRIO (trio Rho guanine nucleotide exchange factor)
- ITGA2 (integrin subunit alpha 2)
- FNDC3B (fibronectin type III domain containing 3B)
- PRSS23 (serine protease 23)
- SEC24D (SEC24 homolog D, COPII component)
- TPM1 (tropomyosin 1)
- MAP4 (microtubule associated protein 4)
- VEGFC (vascular endothelial growth factor C)
- PGK1 (phosphoglycerate kinase 1)
- P4HA1 (prolyl 4-hydroxylase subunit alpha 1)
- GFPT1 (glutamine--fructose-6-phosphate transaminase 1)
- VEGFA (vascular endothelial growth factor A)
- PDXDC1 (pyridoxal dependent decarboxylase domain containing 1)
- ERO1A (endoplasmic reticulum oxidoreductase 1 alpha)
- EGFR (epidermal growth factor receptor)
- RAB1A (RAB1A, member RAS oncogene family)
- RNF145 (ring finger protein 145)
- PFKFB4 (6-phosphofructo-2-kinase/fructose-2,6-biphosphatase 4)
- TAX1BP1 (Tax1 binding protein 1)
- KDELR2 (KDEL endoplasmic reticulum protein retention receptor 2)
- RAB2A (RAB2A, member RAS oncogene family)
- RTN4 (reticulon 4)
- SBF2 (SET binding factor 2)
- DPYD (dihydropyrimidine dehydrogenase)
- NAV1 (neuron navigator 1)
- MMP12 (matrix metallopeptidase 12)
- SRP54 (signal recognition particle 54)
- MYO1E (myosin IE)
- ANKIB1 (ankyrin repeat and IBR domain containing 1)
- COPB1 (coat protein complex I subunit beta 1)
- CANX (calnexin)
- AGAP1 (ArfGAP with GTPase domain, ankyrin repeat and PH domain 1)
- TENT5A (terminal nucleotidyltransferase 5A)
- ZCCHC7 (zinc finger CCHC-type containing 7)
- ABCA1 (ATP binding cassette subfamily A member 1)
- ABLIM3 (actin binding LIM protein family member 3)
- HSPA9 (heat shock protein family A (Hsp70) member 9)
- SLC8A1 (solute carrier family 8 member A1)
- ECE1 (endothelin converting enzyme 1)
- NBAS (NBAS subunit of NRZ tethering complex)
- HLA-C (major histocompatibility complex, class I, C)
- TRA2A (transformer 2 alpha homolog)
- AP3B1 (adaptor related protein complex 3 subunit beta 1)
- PTPN12 (protein tyrosine phosphatase non-receptor type 12)
- IARS1 (isoleucyl-tRNA synthetase 1)
- LRRC8C (leucine rich repeat containing 8 VRAC subunit C)
- COL7A1 (collagen type VII alpha 1 chain)
- RUNX1 (RUNX family transcription factor 1)
- IGFBP7 (insulin like growth factor binding protein 7)
- TTC3 (tetratricopeptide repeat domain 3)

Gene set: Harringtonine_SW 1088
Harringtonine perturbation in SW 1088 cell line (Tahoe Therapeutics)
